Cyclosporin A-350 mg/kg in Corn Oil-Rat-Liver-5d
Rattus norvegicus, Enrichr library DrugMatrix

Set type: genes differentially expressed in rat or human cells and tissues after a compound
Resource: https://ntp.niehs.nih.gov/drugmatrix/

Up-regulated or higher (305):
Abcb11, Rps10, Commd6, Adra1b, Acss2, Rps6, Shmt2, Cox17, H1f0, Pxmp2, Cyb5a, Ndufb8, Tpt1, Vps25, Dpagt1, Abhd8, Aspg, Vps51, Hspa13, Azgp1, Fuca1, Rpsa, Fbp1, Arl1, Selenof,
Emc3, Rrp7a, Serpind1, Sec23b, Rnf139, Odc1, Tmed9, Tprg1l, Dpp4, Unc5a, Psmb7, S100b, Rnaset2, Arf5, Atp5mc1, Gabarap, Perp, Myd88, Lamtor4, Slco2b1, Apoa2, Fasn, Pgrmc1, Serpina3m, Copb2,
Kcna2, Timm13, Cyp51, Serpina3n, Mat1a, Dusp11, Acad8, Nr1h3, Cmc1, Eif2s1, Slpi, Hspa5, Pabir1, Orm1, Serping1, Tarbp2, Asgr2, Wfdc2, Slc2a2, Sc5d, Cxcl1, Rps15, Rpl32, Urah, Park7,
Kmt2b, Mvk, Hprt1, Rps5, Serpina11, Hspa8, Tmed2, Katnbl1, Apoa1, Acsm2, Eif4a1, Dnajb9, Lars1, Sec11c, Stard10, Tpsb2, Ghdc, Cideb, Rarres2, Ccng1, Mgst1, Gc, Tmem50a, Stbd1, C4bpa,
Rdh11, Itih3, Selenoh, Nnt, Serpina10, Ccs, Uxt, Tmed10, P4hb, Grpel1, Yrdc, Ssr1, Sigmar1, Gmppa, Cox7b, Mvd, F10, Tmem248, Prxl2b, Pdk1, Copz1, Lss, Ubl4a, Gne, Ppm1f,
Amigo3, Asic3, Plin3, Cdh1, Cfi, Selenbp1, Naxe, Psmd4, Eef1b2, Churc1, Creld2, Cavin3, Fabp1, Khk, Rbm25l1, Acp2, Cp, Mbl1, Rpl23, C1s, Cnppd1, Pdia5, Adam10, Tmem205, Pmvk,
Ftcd, Gcgr, Vtn, Gnb1, Washc3, Tm9sf2, Ssr4, Os9, Cope, Tmem223, Msmo1, Klkb1, Psmb10, Rps17, Amfr, Hpn, Idi1, Tbca, Stap2, Anapc11, Dnajc3, UGT1A6, Nme3, Tcea3, Cyp7a1,
Ctsl, Ssr3, Cyp2a2, Epcam, Manf, Ugt2b15, Smim14, Sod1, Cpn1, Spon2, Rpl39, Tst, Ace, Atp6v0b, Hddc3, Prelid1, Rps20, Vps33b, Isyna1, Rrbp1, Lsm8, Mtarc1, Hcfc1r1, Mgat2, Acsl4,
Rai14, Bet1, Clu, Banf1, Pemt, Yipf5, Myh9, C5h1orf210, Cpb2, Baz1b, Hrg, Uso1, Igfbp2, Pitpnb, Proc, Sec11a, Cd302, Acly, Mst1, Nme2, Pgap6, Pdia4, Spcs3, Fcgr3a, Psmb3,
Mif, Pdia3, C3, Gdi2, Fads2, Fbxw5, Itih4, Serf2, G6pd, Rps11, Rpl6, Pklr, Osgin1, Nupr1, Taldo1, Slc17a5, Gsta2, Ssr2, CES5, Paxx, Samm50, Rps19, Txnip, Slc10a1, Erp29,
Rab17, Vkorc1, Fth1, Npc2, Tnf, Hmgn1, Pbld1, Prdx4, Srd5a1, Sec22b, Armcx3, Kdelr2, Sqor, Serp1, Hsd17b10, Sdc2, Atp5mc3, Psmd13, Sdf2l1, Sparc, Guk1, Clpp, Ppp1ca, Lamtor2, Cyp2c6,
Ccdc167, Lamtor1, Tmem176a, Cstb, Prodh2, Aox1, Fkbp11, Lsr, Gsta3, Baat, Upb1, Tram1, Glyatl2, Alb, Irak1, Fmc1, Arhgap8, Mrps5, Mrps24, Hp, Stat3, Nipsnap1, Gda, Txn1, Comt,
Dnajc15, Ebp, Fgb, Fdft1, Ufsp2

Down-regulated or lower (295):
Psmg1 Acadvl Slc25a25 Tsku Xpo7 Uqcrc2 Cops9 Sumo3 Psma1 Pnp Naxd Akr1c14 Eif5 Inhbe Psmd2 Acat1 Slco1a1 Slc27a2 Gusb Pecr Emc10 Zfhx4 Cyp3a18 Cyp17a1 Prdx1
Apoc1 Atp6ap2 Son Pttg1ip Gclc Bkgd Tbce Btg2 Selenop Glul Grhpr Esd Phb2 Nfe2l2 Echdc2 Aldh3a2 Cpa1 Pck1 Tat Cyp1a2 Rnase4 Atp5mc2 Otc Urod Isca2
Dio1 Notch2 Pgam1 Hsd17b6 C5l1 Ndufa3 Kmo Smpd1 Znrf1 Yipf1 Nit1 Rpl12 Rack1 G6pc1 Atf3 Rpl10 Rbp1 Clp1 Sert1 Ppa1 Gjb1 Gstt3 Cmbl Snrnp25 Alas2
Sdhb Macroh2a1 Vmp1 Kctd6 Calm2 Mpc1 Pon2 Popdc2 Enpp2 Rnf10 Nrep Tars1 Ldha Ethe1 Fetub HSD3B Acox2 Cd14 Cyp3a23-3a1 Rad23b Glod5 Cox5a Alad C1qbp Sypl1
Fmo1 Dpys Tfrc Rps3a Eif4g2 Lypla2 Tsen34 Fcna Cdo1 Agt Retsat Srsf11 Ehhadh Rps8 Acy1 Gamt Slc25a20 Psma6 Mrpl16 Mrpl18 Ankrd13c Napa Slc25a3 Cyp2c11 Ahcy
Nipsnap3a Cth Acadm Ivns1abp Itpa Sult2a1 Hadh Canx Cycs Fmo3 Abcc2 Pgcka1 Hibadh Plbd2 Akr1a1 Kynu Pah Slc38a2 Plekhb1 Ei24 Hadhb Plpp3 Abhd2 Ubl3 Pon1
Cxcl9 Ctsc Marchf6 Cxcl12 C2 Lrp1 G0s2 Dynlt3 Ubqln1 Cdip1 Slc25a30 Rbis Pccb SULT1C1 Tmem14c Sult1e1 Clpx LOC120102456 Hspe1 Crem Slc6a13 RGD1309362 Stmn1 Prph Gck
Insig2 Stac3 Tspan12 RT1-Da Fbxo9 Csad Gclm S100a9 Bri3 Fcgrt Cyp2e1 Avpr1a Gstm1 Hmga2 RGD1565157 Vdac2 Mdh2 Cdc50a Dgat2 Akr1d1 Acaa2 Hsd17b2 Tcp1 Auh Arap1
Apoe Pyroxd2 Ephx2 Gckr Mlycd Bcap31 Mpst Cib2 Timm8a1 Ces1c Acox1 Crot Apcs Mrpl28 Dhtkd1 Tmcc2 Map2k5 Gfm1 Depp1 Hao2 Cmpk1 Tgoln2 Abcc6 Nr1h4 Ugdh
Lyplal1 Psma2 Adora3 Lyve1 Fads1 Ldhal1 C4bpb Sdhd Micos10 Cbs Serpina3c Maob Vegfa Ddc Tacr1 Plpbp Ugp2 Ca3 Rida Cd74 RGD1565889 Atp5f1a Psma5 Cebpa Pts
Atp5pb Immt Ppif Adi1 Chst10 Acadl Pxmp4 Csrp1 Acsl1 Akr7a3 Gbe1 Chpt1 Rdh16 Cpq Cul3 Slc16a1 Msrb1 Zc3h15-ps3 Psmc1 Gk Acaa1b Prg2 Cela1 Cpt1a Cyp2c22
Cisd1 Eef2 Pnrc1 Bzw1 Dstn Nlgn2 Tmed7 Gnmt RGD1564906 Decr1 Tmem147 Pex13 Pkdcc Snx3 C9 Snw1 Pigr Pgk1 Pnpla2 Ibsp
